Organism: Homo sapiens
Source: Enrichr library LINCS L1000 CRISPR KO Consensus Sigs
Set type: genes differentially expressed after knockdown, knockout, mutation or overexpression of the named gene
Resource: https://maayanlab.cloud/sigcom-lincs/#/Download

Up-regulated or higher (241):
IGFBP5, DPT, FGFR1, ZNF91, SPEN, CSAD, OGA, TRIP12, UBL3, INPPL1, ANKRD17, PACSIN2, CDC34, C1S, ARID4B, FHL1, DNAJC2, SLC7A1, CYP1B1, SERPING1, CRISPLD2, SFI1, SMAD7, MLLT11, RALBP1,
TGM2, HMBOX1, FUCA1, FOXO3, WDR45, APLP2, AFF1, NELFA, FIS1, HSPA1A, DUSP5, EIF3B, ACADVL, KANK2, TMEM131L, RUNX3, GPRC5B, AKAP8, GOLGA8A, LONP2, RASA4, NR2F2, SPTBN1, SMARCC2, MT1M,
PDGFC, FGF13, PBXIP1, PLVAP, DVL1, SIDT2, CCNG2, CDIPT, RSRC2, CUX1, GEM, CCL19, FKBP11, DNAJB2, SYCP2, HOXC10, SNRNP70, XPO7, MGRN1, GABARAPL1, RUBCN, PEG10, SASH1, RERE, RRAGD,
STK26, GTF3C1, SRRM2, RNPS1, SFRP1, PDLIM4, SLC43A3, GAK, DRAP1, CLU, SETBP1, CCN3, SLC19A2, CD81, HMOX1, GSTP1, GNAS, XYLT1, RETREG2, IL6, EFNB2, BRD4, PPL, EMP3, POU2AF1,
IGHMBP2, CALCOCO1, SLC2A6, SMARCA4, C1R, ARHGAP17, MEPCE, ATP1B1, TRRAP, TGFBI, TMEM255A, MAGEA6, STAT6, PIEZO1, DLC1, IGF1, UBE2S, PGGHG, ECHDC2, G0S2, SPG7, ZKSCAN1, HERPUD1, LRP10, TNS1,
PLPP1, FAM193A, ATF7IP, NPIPA1, IRS2, HSPB1, HLA-B, ECPAS, U2AF2, ADRB2, DNAJA3, CDC20, CEP350, MET, EIF5B, KLF2, TSC22D2, MAGEA3, COCH, SRRT, ACSL1, LEF1, NKX3-1, UBR4, DES,
G6PD, PFKM, TNC, SIK3, GALNT7, TSPAN7, ABL1, NEFH, NOTCH2NLA, EXOC7, RPS4Y1, PLK2, CCL18, SLC24A3, LIPG, COL6A2, KRT7, MICAL1, MARF1, NEO1, PLXND1, APOD, DROSHA, SUGP2, RBPMS,
KLHL24, SPOCK1, CLGN, SC5D, ITGA7, ITIH5, WIPI2, PROM1, ERBB2, ZBTB18, ALDH1A1, SETD5, TPTE, TIMP1, OLFM4, SMTN, GNA11, CHRDL1, FAXDC2, SLC75A1, LAMC2, LAMP1, NBPF10, INPP4B, PILRB,
RABEP2, PDZRN4, TBX3, CDK5RAP3, TGFB1I1, NUMA1, TYMS, AZGP1, DGKD, PHF8, LYST, MGP, WDTC1, SPRED2, AKAP12, UGCG, UTP3, SERTAD2, SEC14L1, CXCL13, HSPB8, PRC1, ACKR1, KLK2, APOLD1,
TENT5A, AKAP8L, ISCU, TRIO, MCOLN1, MAGED1, SSX1, NKTR, KHNYN, LTF, UPF3A, SLIT2, NPY, HMGCS1, MT1E, KCTD5

Down-regulated or lower (246):
SH3YL1, RRAGA, FOLR1, RPRD1A, S100A8, TIMM22, NQO2, CLEC7A, BPHL, THBS2, HPGD, MRPL48, EXOSC5, BGN, LIPA, RSL24D1, PLK1, PCSK1, CLDN10, GBP1, STXBP2, ATP5F1C, PECR, COMMD8, FABP5,
EEF1E1, DNMT3A, CFI, DUSP11, RIDA, RGS4, EIF5, CLNS1A, HIKESHI, TPM4, TNNT1, ARHGDIB, GDI2, LYPLA1, C3AR1, IFITM1, SNX7, MRS2, NVL, GRB7, GMDS, ELF3, CRELD2, HMGB3, EXOC5,
DPYD, PDGFRA, DCXR, SCGB2A1, MRPL15, NRGN, C1QBP, ADH5, PRODH, CXADR, GPX2, ADSL, LSM1, CALB1, CA12, AREG, GCA, NEBL, TYROBP, SGPP1, COMMD10, DOK5, TCF21, MUC16, MYRF,
LY96, SIRT5, HSD11B2, PCSK1N, SAMSN1, RNASE6, ACTA2, DCUN1D4, VSNL1, PCSK6, CEBPD, SRGN, SMU1, DOCK4, CYB5R4, EVI2A, POLE2, HS2ST1, TMEM14A, KLK8, MCTS1, ID4, RGCC, COL1A2, CLEC2B,
CD69, COLEC11, S100A9, VSIG4, CALML3, GNA15, KRT23, SELENOF, NDUFB6, PGK1, MSR1, SRPX2, ADORA2B, GRAMD1C, VNN1, RUVBL1, THBS1, MAP2K6, DLK1, SDC2, EDN1, FCGBP, ACAT2, CD200, KCTD20,
FGFR3, GJA1, CLEC5A, SSR1, ASNSD1, TNFSF4, YWHAE, GASK1B, MRPL39, HAL, EIF3M, GATA6, PITX1, GPM6A, CDH11, NUDT21, CRYZ, AUTS2, ESRP1, PPT1, TXNDC9, RPA3, TDP1, CA2, RPP40,
NOX1, CSTA, MNAT1, PKP2, PLPBP, GMFG, TCEAL1, NDUFB5, ALOX5AP, SET, BBOX1, ANKRD46, SCGB1D2, DAXX, AURKB, SERPINA5, BAMBI, GPHN, RAB25, LAPTM4B, ASH2L, AOC1, ITM2A, TDP2, COL3A1,
COXFA4, FST, B3GNT2, TOX, PEX2, VBP1, AK4, P3H2, PIMREG, ACOT13, LYZ, SDC1, DHRS9, FBP1, STAR, RCN2, MAP7, PSMA5, SKP1, MRPL13, ADD3, COPS4, CLC, CYP4B1, RGS10,
ASF1A, NUP37, DEFA4, CCRL2, PDIA6, LGALS4, LEFTY1, MKKS, FUT1, PLAT, ITGAE, EGR2, VIL1, PLS3, OIP5, CEMIP, HTRA1, CALR, F2RL1, SIVA1, GLO1, TMEM126B, CCNA2, NREP, ECI2,
TLR4, DPYSL3, PODXL, GSTM3, ANXA1, PLGRKT, SLC39A8, ZNF395, SLC27A2, FGFR4, ALCAM, GMFB, FAM162A, ACOX2, PLLP, NTS, GPR37, AFP, MCTP1, CXCL14, ASRGL1

Gene set: CD300LG
